Organism: Homo sapiens
Source: Enrichr library LINCS L1000 Chem Pert
Set type: genes differentially expressed after treatment with a drug or compound
Resource: https://clue.io/

Up-regulated or higher (65):
- ADM (adrenomedullin)
- AGR2 (anterior gradient 2, protein disulphide isomerase family member)
- AHNAK2 (AHNAK nucleoprotein 2)
- ALDOC (aldolase, fructose-bisphosphate C)
- ANXA1 (annexin A1)
- ARG2 (arginase 2)
- C3 (complement C3)
- CASP1 (caspase 1)
- CDH3 (cadherin 3)
- CHRDL1 (chordin like 1)
- COL1A1 (collagen type I alpha 1 chain)
- COLEC12 (collectin subfamily member 12)
- CP (ceruloplasmin)
- CPS1 (carbamoyl-phosphate synthase 1)
- CRYAB (crystallin alpha B)
- CXCL8 (C-X-C motif chemokine ligand 8)
- DNAJC12 (DnaJ heat shock protein family (Hsp40) member C12)
- ELF5 (E74 like ETS transcription factor 5)
- ENO2 (enolase 2)
- FADS1 (fatty acid desaturase 1)
- FN1 (fibronectin 1)
- GABRP (gamma-aminobutyric acid type A receptor subunit pi)
- GLRX (glutaredoxin)
- HSD17B11 (hydroxysteroid 17-beta dehydrogenase 11)
- IFI16 (interferon gamma inducible protein 16)
- IFITM1 (interferon induced transmembrane protein 1)
- LDHB (lactate dehydrogenase B)
- LGALS1 (galectin 1)
- LXN (latexin)
- MAOA (monoamine oxidase A)
- MINDY1 (MINDY lysine 48 deubiquitinase 1)
- MME (membrane metalloendopeptidase)
- NSG1 (neuronal vesicle trafficking associated 1)
- NUCB2 (nucleobindin 2)
- PDZK1IP1 (PDZK1 interacting protein 1)
- PGM1 (phosphoglucomutase 1)
- PHGDH (phosphoglycerate dehydrogenase)
- PKP1 (plakophilin 1)
- PLS1 (plastin 1)
- PROS1 (protein S)
- RARRES1 (retinoic acid receptor responder 1)
- RFX5 (regulatory factor X5)
- RHOQ (ras homolog family member Q)
- SAT1 (spermidine/spermine N1-acetyltransferase 1)
- SCPEP1 (serine carboxypeptidase 1)
- SERPINA3 (serpin family A member 3)
- SFRP1 (secreted frizzled related protein 1)
- SH3BGRL (SH3 domain binding glutamate rich protein like)
- SKAP2 (src kinase associated phosphoprotein 2)
- SLC4A4 (solute carrier family 4 member 4)
- SLC6A14 (solute carrier family 6 member 14)
- SRPX (sushi repeat containing protein X-linked)
- STEAP1 (STEAP family member 1)
- TFPI2 (tissue factor pathway inhibitor 2)
- TGFBR3 (transforming growth factor beta receptor 3)
- TMSB15A (thymosin beta 15A)
- TNFSF10 (TNF superfamily member 10)
- TRIM38 (tripartite motif containing 38)
- TXNIP (thioredoxin interacting protein)
- UBE2L6 (ubiquitin conjugating enzyme E2 L6)
- UCHL1 (ubiquitin C-terminal hydrolase L1)
- VIM (vimentin)
- VTCN1 (V-set domain containing T cell activation inhibitor 1)
- VWA5A (von Willebrand factor A domain containing 5A)
- WIPI1 (WD repeat domain, phosphoinositide interacting 1)

Down-regulated or lower (16):
- ADI1 (acireductone dioxygenase 1)
- CA2 (carbonic anhydrase 2)
- DACT1 (dishevelled binding antagonist of beta catenin 1)
- DBF4 (DBF4-CDC7 kinase regulatory subunit)
- EGFR (epidermal growth factor receptor)
- EREG (epiregulin)
- FLG (filaggrin)
- GNAI1 (G protein subunit alpha i1)
- HPGD (15-hydroxyprostaglandin dehydrogenase)
- ID3 (inhibitor of DNA binding 3)
- IGHM (immunoglobulin heavy constant mu)
- JAG1 (jagged canonical Notch ligand 1)
- MMP12 (matrix metallopeptidase 12)
- MPO (myeloperoxidase)
- NOSIP (nitric oxide synthase interacting protein)
- TNS3 (tensin 3)

Set: LJP006 MCF7 24H-nintedanib-1.11
